# LJP006 HME1 3H-torin-1-0.37

Organism: Homo sapiens
Source: Enrichr library LINCS L1000 Chem Pert
Set type: genes differentially expressed after treatment with a drug or compound
Resource: https://clue.io/

Up-regulated or higher (41):
GADD45A, ABCC3, ANK3, CDKN1C, PTGS2, FOSB, DOCK9, EIF1AY, MYO6, TSC22D3, STAP2, SIK1, DAPK1, KYNU, GABARAPL1, DNAJB2, CLC, NUPR1, MAP7, TSC22D1, CD55, KRT7, ATF3, TBX2, B4GALT1,
DDX3Y, CHI3L1, NCOA1, NEAT1, ARID5B, ST3GAL5, SSBP2, CCN2, DKK1, GPM6B, SAT1, ANXA1, TM4SF1, TIMP3, PDCD4, AGAP1

Down-regulated or lower (36):
CSTA, ALDH1A1, CCNE2, HSPA1A, WFDC2, MAT2A, FABP5, TNS1, XIST, TUBB2A, DEFB1, CDC25A, CEACAM5, LOC100505650, GNAS, ALDH3A1, JPT1, HSPA2, DDIT4, SLC39A8, KRT13, HHEX, SESN1, LAPTM4B, HLA-DQB1,
PLAC8, NMU, RBP1, SPON2, LOC283683, MRPS12, CTSZ, HLA-DQA1, ENPP2, GREM1, TSPYL5
